Organism: Homo sapiens
Source: Harmonizome dataset Tahoe Therapeutics Tahoe 100M Perturbation Atlas
Set type: drug perturbation
Association: gene-drug perturbation associations by differential expression of gene following drug perturbation
Measurement: gene expression by RNA-seq

Increased expression (100):
RNF150, CTNNA3, SS18L1, XPO1, PCLO, FNDC3B, NEBL, DMXL1, DIXDC1, PRTG, DOCK9, RAD54L2, SPECC1, BACH2, OSBPL10, NGFR, PCCA, LARS1, HSPD1, HSPA4L, DOCK6, ZNF146, GPHN, OTUD7B, ARHGAP32,
FMNL2, SCD, EFR3B, ASAP2, RAI14, AP3B1, ELF2, FEZ2, MTHFD1L, PTPN3, PDE3B, ZCCHC7, SIPA1L2, DHX36, ERBB4, NAF1, ARHGEF10, TRPM4, PALM2AKAP2, FGD4, VRK2, ANKRD33B, ANO10, CCDC57, PTPRN2,
HSPA8, BRF1, ZNF609, TBC1D5, ARFIP1, MACROD1, KANK1, TLK2, KCNH1, GNL3, CDK12, HUWE1, CLCN3, TMEM178B, CUX1, ARRDC3, R3HDM2, SIPA1L3, RNF220, CENPF, HMGA1, SH3PXD2A, PPP2R2C, CCSER1, SLTM,
TBCD, MDN1, ANKRD13A, NEDD4, DOCK7, XPO6, KIAA1671, DENND4C, IMMP2L, SLC43A2, MAPK1IP1L, HSPG2, HCFC1, CAPN5, TCFL5, IARS1, CLCN2, TNRC18, MEF2A, FMNL3, RABGAP1L, NR5A2, AGAP1, ZRANB3, TTC17

Decreased expression (100):
- GAPDH (glyceraldehyde-3-phosphate dehydrogenase)
- UBC (ubiquitin C)
- ADGRG6 (adhesion G protein-coupled receptor G6)
- SEMA3D (semaphorin 3D)
- RPL23 (ribosomal protein L23)
- TMSB10 (thymosin beta 10)
- NALF1 (NALCN channel auxiliary factor 1)
- DNAJC1 (DnaJ heat shock protein family (Hsp40) member C1)
- JMJD1C (jumonji domain containing 1C)
- RPS8 (ribosomal protein S8)
- GNAS (GNAS complex locus)
- SMYD3 (SET and MYND domain containing 3)
- PTMA (prothymosin alpha)
- B2M (beta-2-microglobulin)
- SOX4 (SRY-box transcription factor 4)
- NR2F1 (nuclear receptor subfamily 2 group F member 1)
- RPS6 (ribosomal protein S6)
- RPS27A (ribosomal protein S27a)
- ZFAND3 (zinc finger AN1-type containing 3)
- NFIA (nuclear factor I A)
- GBE1 (1,4-alpha-glucan branching enzyme 1)
- RAP1B (RAP1B, member of RAS oncogene family)
- SEPTIN7 (septin 7)
- HSP90AA1 (heat shock protein 90 alpha family class A member 1)
- IFI6 (interferon alpha inducible protein 6)
- KMT2C (lysine methyltransferase 2C)
- ENO1 (enolase 1)
- HNRNPU (heterogeneous nuclear ribonucleoprotein U)
- RPS19 (ribosomal protein S19)
- RPLP1 (ribosomal protein lateral stalk subunit P1)
- ANKRD12 (ankyrin repeat domain 12)
- RPS4X (ribosomal protein S4 X-linked)
- RTN4 (reticulon 4)
- APBB2 (amyloid beta precursor protein binding family B member 2)
- RPL36 (ribosomal protein L36)
- RPL28 (ribosomal protein L28)
- RPL31 (ribosomal protein L31)
- NIPBL (NIPBL cohesin loading factor)
- ITGB1 (integrin subunit beta 1)
- EGR1 (early growth response 1)
- WDR45B (WD repeat domain 45B)
- LOC112694756 (uncharaterized LOC112694756)
- KDM3A (lysine demethylase 3A)
- MED13L (mediator complex subunit 13L)
- RPL26 (ribosomal protein L26)
- RPS5 (ribosomal protein S5)
- RPS21 (ribosomal protein S21)
- ARL6IP1 (ARL6 interacting reticulophagy regulator 1)
- DDX5 (DEAD-box helicase 5)
- NAP1L1 (nucleosome assembly protein 1 like 1)
- NUCKS1 (nuclear casein kinase and cyclin dependent kinase substrate 1)
- RPL11 (ribosomal protein L11)
- ZNF292 (zinc finger protein 292)
- RPL5 (ribosomal protein L5)
- EGLN1 (egl-9 family hypoxia inducible factor 1)
- USP34 (ubiquitin specific peptidase 34)
- PNISR (PNN interacting serine and arginine rich protein)
- RPLP2 (ribosomal protein lateral stalk subunit P2)
- DST (dystonin)
- RPL32 (ribosomal protein L32)
- EIF4A1 (eukaryotic translation initiation factor 4A1)
- PGK1 (phosphoglycerate kinase 1)
- KIAA1958 (KIAA1958)
- ZC3H12B (zinc finger CCCH-type containing 12B)
- TPT1 (tumor protein, translationally-controlled 1)
- RPS11 (ribosomal protein S11)
- USP9X (ubiquitin specific peptidase 9 X-linked)
- COL5A2 (collagen type V alpha 2 chain)
- ARID2 (AT-rich interaction domain 2)
- RPL37A (ribosomal protein L37a)
- RPS24 (ribosomal protein S24)
- ENAH (ENAH actin regulator)
- DDX17 (DEAD-box helicase 17)
- UBE2E2 (ubiquitin conjugating enzyme E2 E2)
- RPL34 (ribosomal protein L34)
- TOX (thymocyte selection associated high mobility group box)
- FBXO11 (F-box protein 11)
- NFIB (nuclear factor I B)
- SLF1 (SMC5/6 complex localization factor 1)
- ARID4B (AT-rich interaction domain 4B)
- RBPJ (recombination signal binding protein for immunoglobulin kappa J region)
- RPS3 (ribosomal protein S3)
- JUN (Jun proto-oncogene, AP-1 transcription factor subunit)
- EFNA5 (ephrin A5)
- RBM25 (RNA binding motif protein 25)
- ZFP36L1 (ZFP36 like 1 zinc finger CCCH-type)
- RPL12 (ribosomal protein L12)
- CTNNA1 (catenin alpha 1)
- RPS29 (ribosomal protein S29)
- FAM162A (family with sequence similarity 162 member A)
- BBX (BBX high mobility group box domain containing)
- RPL19 (ribosomal protein L19)
- MYL12B (myosin light chain 12B)
- PEG10 (paternally expressed 10)
- PHF21A (PHD finger protein 21A)
- PHLPP1 (PH domain and leucine rich repeat protein phosphatase 1)
- PABPN1 (poly(A) binding protein nuclear 1)
- LCORL (ligand dependent nuclear receptor corepressor like)
- FOXO3 (forkhead box O3)
- MAP3K14 (mitogen-activated protein kinase kinase kinase 14)

Gene set: Selinexor _C-33 A
Selinexor perturbation in C-33 A cell line (Tahoe Therapeutics)
